Organism: Homo sapiens
Source: Harmonizome dataset Tahoe Therapeutics Tahoe 100M Perturbation Atlas
Set type: drug perturbation
Association: gene-drug perturbation associations by differential expression of gene following drug perturbation
Measurement: gene expression by RNA-seq

Increased expression (100):
EEF2, LOC112694756, HNRNPA2B1, PLEC, HSPA8, KRT18, TXNRD1, TPI1, EIF4H, EEF1A1, PRRC2A, RACK1, TRIO, DDX5, RPL35A, MKI67, CSDE1, RPS4X, ACTG1, SF3B1, RPL34, RPL3, HLA-C, TUBB, RPL27,
NACA, STAT1, RPS21, HNRNPH1, TFPI2, YES1, HSPD1, RPL12, RPL13A, MARCHF4, FLNA, TMBIM6, DYNC1H1, PRRC2C, PFDN2, PPM1L, RPS3, NCKAP1, RPL17-C18orf32, RRM2, RPL41, SNRNP200, BIRC2, ARHGEF11, SRRM2,
CENPF, EIF1, CEP250, OAZ1, NUMA1, STIP1, HJURP, RTN4, NCAPD2, SP3, RUSC2, IGF2BP1, MSH6, FKBP4, MYH9, RPL11, EIF4B, RPS20, CAPRIN1, CCT3, CCND2, UBQLN1, PPP3R1, CCDC200, HNRNPA1,
RPL18, CIP2A, RPL29, CASC3, KHDC4, MELK, TEAD1, RPLP0, RPL37, RPL14, RPS12, RPL35, BNIP3, MIS18BP1, DCAF8, ARID1A, TOP2B, RPL7, TGIF1, CLTC, PKP4, ANXA2, SRP9, PRELID3B, HNRNPU

Decreased expression (100):
GAPDH AKAP12 ITPR2 HSP90B1 UBC TANC2 YBX3 PTMA ASH1L PDE4D EGR1 KDM2A EML4 ERO1A COPA RAB7A USP34 POTEF ZCCHC7 VIM SCD AFF3 HLA-B ATRX MTHFD1L
PCBP2 P4HB SETD5 EIF4G3 TMSB10 OSMR VMP1 RSF1 RBM39 GOLGB1 ATXN1 AKAP9 LOC102724023 SLC2A3 GBE1 PKM LRPPRC HNRNPC PDE10A DOCK5 CCNL1 JMJD1C ENO1 RPS27A GNB1
PHF20 CANX POLR2A RERE EIF4A1 ERC1 ZNF207 RPS15 TPM2 SOS2 BRD4 JUN MT2A ZBTB20 PDIA3 WASF2 EPAS1 PHLDA1 PDIA6 WSB1 ATP1B3 PFN1 SHANK2 MCL1 PITPNC1
PYGL BPTF BRAF EGFR MCTP1 HMGA2 EIF5B SLC25A37 FMNL2 HSPA9 THOC2 AGAP1 TPM4 RICTOR MAP4 ARIH1 IGF2BP3 CACNA1A PHF21A CAMKMT IMMP2L NCOA7 CNOT2 RPL36A KCNMA1

Set: Phenytoin (sodium)_NCI-H23
Phenytoin (sodium) perturbation in NCI-H23 cell line (Tahoe Therapeutics)
